protriptyline-6498
Homo sapiens, Harmonizome dataset CMAP Signatures of Differentially Expressed Genes for Small Molecules

Set type: small molecule perturbation
Association: gene-small molecule associations by differential expression of gene following small molecule perturbation
Measurement: gene expression by microarray

Increased expression (97):
- ACBD4 (acyl-CoA binding domain containing 4)
- ADPRM (ADP-ribose/CDP-alcohol diphosphatase, manganese dependent)
- AK2 (adenylate kinase 2)
- ANG (angiogenin)
- APOC1 (apolipoprotein C1)
- AQP3 (aquaporin 3 (Gill blood group))
- ART1 (ADP-ribosyltransferase 1)
- ATP1A3 (ATPase Na+/K+ transporting subunit alpha 3)
- CACNB4 (calcium voltage-gated channel auxiliary subunit beta 4)
- CAMSAP1 (calmodulin regulated spectrin associated protein 1)
- CAPN9 (calpain 9)
- CCDC68 (coiled-coil domain containing 68)
- CD101 (CD101 molecule)
- CD1A (CD1a molecule)
- CD5 (CD5 molecule)
- CDADC1 (cytidine and dCMP deaminase domain containing 1)
- CEMIP (cell migration inducing hyaluronidase 1)
- CNOT2 (CCR4-NOT transcription complex subunit 2)
- COQ8B (coenzyme Q8B)
- CPA4 (carboxypeptidase A4)
- CRHR2 (corticotropin releasing hormone receptor 2)
- CXCR4 (C-X-C motif chemokine receptor 4)
- DENND5B (DENN domain containing 5B)
- DSTYK (dual serine/threonine and tyrosine protein kinase)
- DUSP4 (dual specificity phosphatase 4)
- EGR3 (early growth response 3)
- FBN1 (fibrillin 1)
- FER (FER tyrosine kinase)
- FER1L4 (fer-1 like family member 4 (pseudogene))
- FGFR1 (fibroblast growth factor receptor 1)
- GALR3 (galanin receptor 3)
- GLUL (glutamate-ammonia ligase)
- GREB1 (growth regulating estrogen receptor binding 1)
- GSTA3 (glutathione S-transferase alpha 3)
- HMGCS1 (3-hydroxy-3-methylglutaryl-CoA synthase 1)
- HOXB5 (homeobox B5)
- HSPA1L (heat shock protein family A (Hsp70) member 1 like)
- IDI2-AS1 (IDI2 antisense RNA 1)
- INO80D (INO80 complex subunit D)
- INSIG1 (insulin induced gene 1)
- ISG20 (interferon stimulated exonuclease gene 20)
- ITGB3 (integrin subunit beta 3)
- KLF13 (KLF transcription factor 13)
- KLHL29 (kelch like family member 29)
- KLRB1 (killer cell lectin like receptor B1)
- LARGE1 (LARGE xylosyl- and glucuronyltransferase 1)
- LDLR (low density lipoprotein receptor)
- LPIN1 (lipin 1)
- LY9 (lymphocyte antigen 9)
- MAFF (MAF bZIP transcription factor F)
- MALL (mal, T cell differentiation protein like)
- MARS1 (methionyl-tRNA synthetase 1)
- MBD1 (methyl-CpG binding domain protein 1)
- MDM2 (MDM2 proto-oncogene)
- MINAR1 (membrane integral NOTCH2 associated receptor 1)
- MOB3B (MOB kinase activator 3B)
- MVD (mevalonate diphosphate decarboxylase)
- NEAT1 (nuclear paraspeckle assembly transcript 1)
- NFX1 (nuclear transcription factor, X-box binding 1)
- NUP88 (nucleoporin 88)
- PDGFRA (platelet derived growth factor receptor alpha)
- PIDD1 (p53-induced death domain protein 1)
- PKNOX1 (PBX/knotted 1 homeobox 1)
- PLA2G3 (phospholipase A2 group III)
- PLAUR (plasminogen activator, urokinase receptor)
- PLCG2 (phospholipase C gamma 2)
- PLPP3 (phospholipid phosphatase 3)
- PPP5C (protein phosphatase 5 catalytic subunit)
- PRKACG (protein kinase cAMP-activated catalytic subunit gamma)
- PURG (purine rich element binding protein G)
- RIN1 (Ras and Rab interactor 1)
- RND1 (Rho family GTPase 1)
- RTEL1 (regulator of telomere elongation helicase 1)
- RUNX1 (RUNX family transcription factor 1)
- SHOX2 (SHOX homeobox 2)
- SLC26A3 (solute carrier family 26 member 3)
- SLC30A3 (solute carrier family 30 member 3)
- SLC44A1 (solute carrier family 44 member 1)
- SLC4A8 (solute carrier family 4 member 8)
- SNAPC2 (small nuclear RNA activating complex polypeptide 2)
- SNCAIP (synuclein alpha interacting protein)
- SORBS2 (sorbin and SH3 domain containing 2)
- SPDEF (SAM pointed domain containing ETS transcription factor)
- SQLE (squalene epoxidase)
- STK11 (serine/threonine kinase 11)
- STK17B (serine/threonine kinase 17b)
- SVEP1 (sushi, von Willebrand factor type A, EGF and pentraxin domain containing 1)
- SYDE1 (synapse defective Rho GTPase activating protein 1)
- TFEB (transcription factor EB)
- TP53I11 (tumor protein p53 inducible protein 11)
- TPP1 (tripeptidyl peptidase 1)
- TRIM2 (tripartite motif containing 2)
- TSPY1 (testis specific protein Y-linked 1)
- ULBP2 (UL16 binding protein 2)
- WLS (Wnt ligand secretion mediator)
- ZNF318 (zinc finger protein 318)
- ZNF609 (zinc finger protein 609)

Decreased expression (98):
BFSP1, ARID3B, MYO1E, ARL15, SLC25A21, TFF2, VIM, SDC3, LOXL3, RASA2, DAPK3, GPX2, FBXO46, RPL10L, LAMP3, MAB21L4, MINDY1, CBLIF, ACVR2B, CHST11, OLFML2A, FLT4, PHC1, CCDC9, STK16,
C5, TRAIP, SCN10A, LIN7B, CORT, UBE2NL, H3C2, IFITM2, GMIP, PDGFD, TICAM1, RAB36, CENPT, LIME1, HEMK2, LRRC20, ACSF2, EPB41L5, MTSS2, ABLIM3, CACNG1, GLUD2, CLDN9, CD83, RNF122,
METRN, ZNHIT2, CHKB, IL15RA, PLAT, PRMT7, ARHGAP24, HSPA2, CHST10, ADCY6, CACNA2D2, EMID1, C11orf68, HLA-DRB1, ONECUT2, DNAJC28, CSTA, MAGI1, CCDC25, TSPYL2, APLP1, MBTPS2, A4GALT, GSTT1, RAB3IL1,
ZNF446, SLC41A3, JMJD4, H2AC17, NLRX1, CXXC4, C6orf47, LMTK1, TSPAN2, CST6, NOCT, ACAD8, HSD17B1, ECI1, FOXN2, XRCC3, SPIDR, NR1H3, ACTL8, TNFRSF11A, GPR3, MECR, MITF
